Organism: Homo sapiens
Source: Enrichr library L1000 Kinase and GPCR Perturbations
Set type: genes differentially expressed after knockdown, knockout, mutation or overexpression of the named gene
Resource: https://clue.io/

Up-regulated or higher (300):
ABCC5, ABL2, ACADL, ACOT9, ACSBG1, ACTA1, ACTA2, ACTG1, ACTN1, ADAMTS3, ADAMTSL4, ADGB, ALDOC, ALLC, ALX4, ANK1, ANKRD11, AP1G2, APEX2, APLNR, APOC1, ARID5B, ARL2, ASPH, ATP2B3,
ATP6V0C, ATXN1, B3GAT3, BAIAP2, BCORL1, BLCAP, BMPR1A, C5, CAB39L, CABP5, CACNA1B, CACNB1, CADPS, CAMK2B, CAPN10, CBLB, CC2D1A, CCDC81, CCDC87, CCDC88A, CCDC92, CCL22, CD52, CDK19, CDKN2A-AS1,
CHRNA4, CLCN2, CLIC4, CLTC, CLUL1, CNTN1, COL9A2, COPB2, COX6A2, CPN1, CPN2, CR2, CRAT, CRP, CSF3, CSGALNACT2, CTAGE9, CTNS, CXCL2, CYP4A22, CYP4F2, DAXX, DBH, DDX42, DECR1,
DIAPH3, DIP2C, DSTYK, DTNB, E2F2, EEA1, EED, EEF1G, EIF2B5, EIF3L, ELOC, ENTPD2, ENTREP2, EPHB3, EVI5, F2RL2, FADS3, FAM182B, FAM224A, FARS2, FCGR1A, FDFT1, FGF8, FLJ20712, FOLR2,
FOXD3, FOXL1, FRAS1, FRMPD4, FRS3, FSCN2, FXYD7, GAPDHS, GEMIN7, GGA1, GP5, GPC1, GPR68, GRB2, GRIA3, GSC2, GTF2H5, H2BC21, HABP4, HCRTR1, HDLBP, HERC4, HLA-A, HLA-DQB1, HOXA6,
HOXC8, HPD, HPS1, HSD17B3, HTR2C, IER3, IFNA1, IK, IL12A, IL18BP, IL3RA, INSIG1, IZUMO4, JMJD6, KATNIP, KCNG1, KDM3A, KIF3A, KLF17P1, KLHL22, LAMTOR2, LARP4B, LILRA4, LIPA, LMAN1,
LOC100127886, LOC400084, LRFN3, LRRC23, LSR, MADD, MAFK, MAGEL2, MAMLD1, MAP3K13, MAPK4, MAPK8IP3, MASP2, MAST3, MEAK7, MEF2D, MGAT5, MIIP, MKRN3, MMP1, MNT, MRPL52, MRTFA, MSC, MTRF1,
MVP, MXD4, MYDGF, MYO15A, MYOZ3, N4BP2L1, NBR2, NCOA3, NGB, NOL3, NTN1, NUDT7, OR11A1, OR7A10, PAF1, PAPOLB, PAPPA, PART1, PBRM1, PCGF2, PDE4A, PDE6G, PEX16, PFKFB3, PHEX,
PHGDH, PHKG2, PIN1P1, PIR, PKD1L1-AS1, PKNOX1, PLLP, PNPLA6, POLR2F, PPP1CA, PPP1R3A, PRG4, PRKAA2, PRR13, PRR14, PSMD9, PTPN12, RALGPS1, RAP1GAP, RASSF7, RFPL3S, RGS6, RHOQ, RIBC2, RNF187,
RNLS, RNMT, RPL37A, RPN1, RPS13, RRAD, RRN3, RTL8A, RTL8C, RUNX1, SAA4, SEMA3C, SERINC3, SGCG, SLC22A7, SLC29A2, SLC35F6, SLCO1A2, SMOX, SOX4, SPAG8, SPATA1, SPEF1, SPON2, SQSTM1,
SRSF11, ST7, STXBP2, SYN1, SYT17, TAS2R4, TBC1D22A, TCF25, TCP10L, TCP10L3, TDP2, TEAD3, TEX28, TIMP2, TLX3, TMEM212, TMEM258, TMEM63A, TMPRSS2, TNKS2, TPM4, TRAPPC6A, TRIM48, TSGA10, TTLL12,
TTLL7, TUBA8, TUBB4A, TUBB7P, TUBGCP2, TULP2, UPK3B, UTY, VPS13D, VPS53, VRK3, WASL, WDR45, WRNIP1, XPNPEP1, YJU2B, ZC2HC1C, ZNF143, ZNF385D, ZNF440, ZNF471, ZNF778, ZNF780B, ZSCAN31, ZZEF1

Down-regulated or lower (300):
SNRPA1, RPS24, RBMX, ANXA7, SRSF3, KLRD1, VDR, RANBP1, ATF7, MSH3, SRM, GINS2, FOXN1, ACR, ADD2, TRIP13, RFC5, IFI16, FKRP, ZNF586, TBR1, BBIP1, C3orf36, H2AC13, FNDC8,
PSMA4, TMEM50A, TASOR, PTPN9, UBE2D3, SNRNP40, APOO, FAM193A, UNG, HNRNPA0, OCLN, ELMO1, QTRT2, MXD1, FOXN3-AS2, RPS15A, GYPB, TEDC2, MRPS16, CCDC47, APEH, CEACAM3, RPL32, SLC13A3, CCNF,
CHAF1A, LEF1, HMGXB3, MPP3, NUP88, HTR1A, RXYLT1, SOS2, FPR2, TAF13, KSR1, HUWE1, SLC1A2, MEX3D, ACTL8, UBE3C, EXOG, UMPS, EXOSC2, UBE2D2, PTPRJ, ATAD5, ESRRB, MTMR1, SDHD,
IARS2, PTGIS, FMO6P, CNOT2, CRYGD, MPI, MCM3, NOL6, SLC22A17, SIRPB1, CHRNA9, NHP2, HOXA4, HPF1, CDC7, PSMA5, UNC50, KRCC1, SENP3, MYO19, POGK, H2AZ1, DYNLT3, TRMT61A, UBE2A,
TOMM22, RNF123, CCDC82, CPSF4, SCLY, RPLP0, EWSR1, H3C6, GPR52, RINT1, SCAF11, NOL12, MTOR, VCP, RPS18, LYSET, SCNN1D, ZBTB5, LOC441601, RPS29, NUP85, NCLN, SNAPC5, WSCD1, MAPK8IP2,
PRKAB1, CLEC4M, CDK4, RPS19, CDC6, EPB41L4B, PPM1G, HDHD5, CD34, SEZ6L, RPS14, PRPF40A, KIF20A, RPS12, CBLC, CASS4, RPH3A, POLR2C, TIMM8A, DHRS1, EFCAB6, GINS3, RPS3, TPO, MSH6,
EEF1A1, FANCI, NSD3, CXCR2, BRCA1, USP1, MATR3, TRAPPC3, LBR, SERPINB6, ATP1B1, RBP3, ACSL6, LINS1, MCM6, ZNF362, ZNF174, FOXH1, DNM1L, MUC8, ZNF286A, CLN6, PRDM5, COQ6, OGFOD1,
HEG1, PDPR, RET, HYDIN, KIR2DS2, CHMP6, ENDOU, ARHGAP15, SLC66A3, RUVBL1, TAS2R16, PPIL2, PHOX2A, PROP1, GUCA1B, HSPA12A, DSCR4, KIF1C, OR1G1, RFC2, GTF2F2, POMGNT1, SEC31B, OR2S2, FAM184A,
PPIA, TUBB2B, NUCB2, NFYA, CHEK1, TM2D1, AGO2, RBBP6, KRTAP1-3, IL9, RPS10, PIN1, CEP135, DSCC1, ACO1, NDUFS6, SRBD1, CEP68, DGUOK, GRIP1, GDI1, TRAFD1, FLRT1, UNC5B, EDC3,
RPL23A, DNA2, JAK2, NUP205, MAGEB1, RNF185, LTK, HTR1E, BUB1, NXF1, TMEM183A, LSM5, ZNF695, SPATA31C2, CYB561, UROS, H4C5, OR1F2P, UBTF, TXLNG, PCDH1, LMOD1, UPF3B, DHX34, CPB1,
POFUT1, DNAJC13, ENAH, FPR1, MRPS2, KANK1, E2F5, TRPV5, NDFIP1, GCNT3, LRAT, PIDD1, FUBP1, OR1D2, ZFYVE21, MCM3AP, UBIAD1, AKAP4, CA5B, CENPA, LOC284244, CDC45, YY2, ERCC6L, KIAA0509,
RAB2A, PFDN5, ICMT, LOC100507284, HNRNPC, KLHL3, YES1, CRMP1, PADI4, TIAM2, NR1I2, NR2F6, POLR2L, GTF3C2, SPR, RFC1, SPTBN4, OR12D2, YTHDC2, PIMREG, EDRF1, RPL41, ADCYAP1R1, GLRX3, TIMELESS

Gene set: AGTR1 knockdown 96h PC3
